Organism: Homo sapiens
Source: Enrichr library L1000 Kinase and GPCR Perturbations
Set type: genes differentially expressed after knockdown, knockout, mutation or overexpression of the named gene
Resource: https://clue.io/

Up-regulated or higher (300):
H6PD PDE12 LATS1 ACOXL AVPR1A SNAPC4 OR3A1 MRPL40 RIMS2 GNL3LP1 TACR3 THAP7 F9 PRDM2 RRP12 NPHP1 SFSWAP LRAT PAFAH2 IST1 XIAP WDR55 GH2 TMEM144 APOF
CEACAM4 JRKL TAAR5 PIN1P1 ZNF614 MZF1 TXNRD2 R3HCC1L MYO7B LOC100507164 HCN4 ACTA2 USB1 RPS3 GDNF P2RY4 NR5A1 FRYL MRPL58 MYO1C PLA2G12A CUL9 TBL1Y MYCNOS OR7A10
PGAP3 DCX PTPRT CTIF SLC22A14 SCAND2P KIF26B MATN1 TBXA2R MC3R POM121L2 MOS GPR75 DRICH1 IGHV5-78 TXNIP CCDC57 IL4R TBX5 FSCN2 CABP5 YY2 PLEKHG3 RUNX1 WNT3
GLRA1 MAPK11 TLK2 TMEM186 CNTN5 TTC23 ZNF254 POU6F2 NABP1 POU4F3 RREB1 AP3D1 DPYSL4 PRDM10 IFT54 SIGLEC8 GHRHR CCNP GTPBP1 CFAP70 DESI1 TRMT11 VCPIP1 COX10 MTRF1
GPR27 MBTD1 PRPF31 TBC1D17 TRAPPC6A PPARA ABCB11 NEUROG3 ZNF234 CAPN10 S100A5 CACNA1G DRD2 ZNF549 ZNF221 PDE6B CA5B OR2B2 GBX1 SBNO1 CYSLTR2 TAS2R9 EVI5 AGRP CD19
VPS53 TAF13 TCFL5 APC ARHGEF12 ZNF480 ALX4 PRRC2A ESS2 TEX28 ZFTRAF1 LRCH1 CNR1 LOC100131510 NDUFB4 ADRA1A TSHZ2 CHRNB4 FCGR1A EXOSC1 NXPE4 SPIN2A MAGEB3 NTSR2 URGCP
ZNF768 LRRN2 GPR31 H2BC15 NDUFAF7 ITSN2 NEUROG2 CNR2 SARDH IL25 CRTC1 LINC01558 PRPSAP2 TMEM120B ZNF79 VIPR2 RASSF4 SPINT3 SNX27 RUNDC3A SLC2A11 GADD45GIP1 P2RX1 CCDC40 INTS1
COQ8B PAX5 TEC STRN3 TRMT61A GPX5 ARSD DHX34 TXNRD1 PLA2G4A PLXND1 UNC5C RXFP3 SSH3 KMT2D GNRH1 BMP3 AAK1 ZNF749 DNAJC28 PCNX2 GPLD1 LOC100130741 RPS20 HIVEP3
ABCA2 B3GALT1 MAPK4 KCNN3 UCP1 PCDHB17P ZNF668 WSCD2 KLHL21 FOXO3 DHDDS IL26 PTPRO TMEM177 CCT8L2 BCL2L10 DLK2 CDK13 EPM2A CSF2 RAB40A NDST1 FBXL18 ZC3H3 PRR14L
NOL7 MED25 ZNF224 KLHL22 CACNA1C MANEA ELP6 RNF39 SPAST EIF2S3 CIITA ZMAT5 ZNF407 CDC14A SENP7 SUMO4 MVK PHLPP1 CDON FAM163A ZNF345 MYL9 HS3ST3B1 MPIG6B NAT8B
CPEB3 NTN3 C5AR2 MARK2 DLGAP4 CNOT9 CNNM1 THPO INTS3 ACOT11 ULK1 CCNJ HNRNPUL2 BRSK2 KCND3 NUFIP1 TLL2 IRX5 CNOT4 RAPSN PPP6R1 OR2J2 CARD9 CHRNA6 KCNQ4
EEA1 ATPAF2 CPLANE2 MRTFA FN3K LMX1B ARHGAP26 AFP TESPA1 BCKDHA ABO ZNF586 APOBR RANBP3 TAF5L FBXW10B CASS4 LGALS8 ZNF225 CD84 PIGL OR7C1 TBX1 NCLN SCARB1

Down-regulated or lower (300):
ABCB7, ABCD3, ABCD4, ABCG5, ABI2, ADTRP, AHCYL1, AKR7A2, ALG8, AMELY, AMIGO2, ANAPC1, ANKRD26, ANTXR1, APBB1, APOO, APPBP2, APPL2, ARFGAP2, ARK2N, ARL5A, ASF1B, ATP5F1B, ATXN7, BAP1,
BHLHE40, BIN3, BIRC5, BLMH, BORCS8, BRCA1, BSN, BUB1, C5orf15, CAT, CCDC28B, CCN6, CDC20, CDC23, CDC25C, CDCA8, CDK2AP2, CEMP1, CENPF, CENPS, CHAF1B, CHEK1, CIAPIN1, CLASP2, CMC2,
COPS6, COX8A, CPS1-IT1, CRBN, CREBBP, CRYGA, CRYGC, CRYM, CUBN, CUL3, CYLC1, DCAF15, DCTN2, DDX39A, DDX50, DEK, DHX58, DLG3, DNAJC22, DPAGT1, DPY19L4, DRG1, DYNC1LI1, EDAR, EEF1AKMT2,
EFNA4, EGOT, ENTPD2, EPHX3, EXO1, FAM110D, FAM111A, FANCC, FBXO24, FOXM1, FRG1, FRMD4B, FXYD7, GALK1, GCH1, GDF15, GDF5, GGTLC2, GINS3, GK2, GLB1L, GLI1, GLP2R, GLT8D2, GLUD2,
GPD2, GPR135, GPRC5B, H2BC11, HAUS4, HAUS5, HIF1AN, HJURP, HMBS, HMGB3P1, HPRT1, HROB, HUNK, IFT46, IQSEC1, ISCU, ITGAL, JADE3, JPH3, KDM4D, KHK, KIF15, KIF18A, KIF1B, KIFC3,
KIR2DS5, KLHL3, KLK15, KRABD4, LANCL2, LARP4, LCMT1, LIG3, LILRP2, LOC100507284, LRRC20, LSM14A, LSM4, LYZL6, MAGEH1, MAP3K2, MBTPS2, METTL2B, MGMT, MIOS, MKI67, MKRN7P, MOGAT2, MRE11, MRPL12,
MRPS16, MTMR6, MTMR8, MTSS2, MUL1, NCAPH, NCOA3, NDE1, NEIL3, NEK7, NFE2L2, NFKB2, NHEJ1, NKX6-1, NRF1, NSL1, OCA2, OGG1, OPRL1, OR10C1, OR5I1, OSBPL10, P2RY10, PAGR1, PAK1,
PANK4, PARD3, PDCD2, PFN1, PGK2, PHGDH, PIGO, PIK3C2G, PIWIL1, PIWIL2, PLA2G3, PLEKHH3, PLIN2, PLK4, PLSCR1, PMM2, POLA2, POLD3, POLE, POLQ, POLR3F, POMT1, PPIB, PPP1R2C, PPP2CB,
PPP2R5A, PPP3CB, PRNP, PRPS1L1, PRSS1, PRSS3, PSG4, PTPN12, PTPRG, PTTG3P, QSER1, R3HCC1, R3HDM1, RAD51, RAD9A, RASSF9, RBBP8, RBMXL2, RCOR3, REST, RETREG1, RETREG2, RIF1, RNASEH2A, RND1,
ROM1, RPL15, RRM1, RRM2, RSPH14, RTCB, RXRG, S100A4, SDHB, SELENOF, SEPHS1, SETD1A, SIGIRR, SLC25A40, SLC2A6, SLC39A6, SLC4A4, SLC6A15, SLC7A5, SLC9A5, SLCO5A1, SMO, SMPD2, SNRPA1, SNRPB,
SNTB2, SOX14, SP3P, SPCS1, SPEF1, SPTLC2, SS18L2, STAP1, STK24, STXBP6, SURF1, SUZ12, SVEP1, TADA3, TAF4, TBC1D29P, TCEAL4, TCP10L3, TECPR2, TEX261, TEX264, TIAL1, TIMELESS, TIMM9, TMPO,
TREX1, TSKS, TSNAX, TSPAN4, TSPAN9, TYMS, UBA2, UBL4A, UBR7, ULBP1, USP49, UTF1, UVRAG, VPS35L, WASHC4, XRCC1, XYLT1, YARS2, YES1, ZDHHC4, ZMYM3, ZNF239, ZNF280A, ZNF282, ZWINT

Gene list: PRKCZ knockdown 96h A549
